Orciprenaline
Homo sapiens, Enrichr library LINCS L1000 Chem Pert Consensus Sigs

Set type: genes differentially expressed after treatment with a drug or compound
Resource: https://maayanlab.cloud/sigcom-lincs/#/Download

Up-regulated or higher (249):
A2M, ABCG2, ACTG2, ADAMTS5, AGR2, AKAP12, AKR1B10, ALDH1A1, ALDH3A1, ANP32E, APOO, AQP3, ARHGAP26, ASCL1, ASRGL1, ATAD2, BCHE, BCLAF1, CAMK2N1, CAPN3, CARMIL1, CASP10, CCDC86, CCNA2, CCNB1,
CCND2, CCNE2, CCR1, CD14, CD200, CD74, CDC45, CEACAM5, CEBPA, CENPF, CENPU, CHL1, CHST11, CLEC11A, COG2, COG7, COL15A1, COL1A2, COPS7A, CORO1A, CREB3L2, CRYBG3, CSGALNACT1, CTSH, CX3CR1,
CXCL1, CXCL3, CXCL5, CXCL8, CXCR4, DCT, DEFA5, DEFA6, DHFR, DHRS3, DHRS9, DIAPH2, DNAJB1, DRC9, DTL, DUOX2, DUSP6, EDNRB, EGLN3, EIF4A3, EIF4B, EIF5A, ENC1, ENO2, ERAP2,
F13A1, FABP7, FCER1G, FCGBP, FCGR2A, FCGR3B, FCN1, FGL2, FPR1, FRAT2, FYB1, GATM, GINS1, GINS2, GLDC, GLUL, GMDS, GPM6B, GPRC5B, GPX2, GREB1, HAL, HBB, HELLS, HEY1,
HILPDA, HK2, HLA-DRA, HLA-DRB1, HMGB2, HNRNPF, HS3ST1, HSP90AA1, HSP90B1, HSPA2, HSPA6, HSPD1, IDH2, IER3, IGFBP5, IVNS1ABP, JARID2, KCNJ15, KIF20A, KIF5C, KLK11, L1TD1, LAMA4, LCN2, LCP2,
LMO4, LPAR6, LRIG1, LRP4, LYZ, MAF, MAL, MAN1C1, MCM10, MDFIC, MGP, MKI67, MMP1, MMP12, MMP3, MNDA, MNS1, MPO, MS4A3, MSMB, MUC4, MUC5AC, MYCL, MYLIP, NANOG,
NASP, NCAM1, NCOA1, NMB, NME4, NOP56, NPIPB3, NPM1, NRN1, NTS, OTULINL, P4HB, PAK1, PBX1, PCDH9, PCNA, PCSK5, PER2, PI3, PLBD1, PLK1, PLN, PLOD2, PLP1, PLTP,
PMEL, PPARG, PRIM1, PSRC1, PTCH1, PTGES3, RAB20, RARRES1, RBMX, REG1A, REG3A, RFNG, RGCC, RGS2, RIOX2, RNASE6, RNASET2, RNF125, RNF128, RNF167, RPL10, RPS4Y1, RPS6KA5, RRM2, RRS1,
S100A12, S100A7, S100A8, S100A9, S100B, S100P, SDF2L1, SEPHS1, SERPINB3, SERPINB4, SFPQ, SFRP1, SLC19A1, SLC24A3, SLC27A3, SLC2A3, SLC6A14, SORL1, SPARC, SPARCL1, SPINK4, SPRR3, SRSF6, SRSF7, ST3GAL6,
STAR, STC1, SYK, TBC1D31, TCN1, TENT5A, TENT5C, TF, TFF1, TFF3, TGFBR3, TNC, TNFSF10, TOX3, TPM4, TPPP3, TREM1, TRIM28, TSR1, TUBB, TUBB2A, TYRP1, UBE2S, WNT5A

Down-regulated or lower (243):
ABHD4, ACKR3, ACOT9, ADGRG2, ADH1B, ADIRF, AHNAK2, ALAS1, ALCAM, AMIGO2, AMOTL2, ANKRD27, ANXA4, APLP2, ARHGAP29, ARMCX3, ARNT2, ASNS, ASS1, ATF3, ATP2B1, ATP6V0A1, ATP6V1H, AZGP1, BCAM,
BCL2L1, BEX1, BEX3, BIRC2, BLVRB, BST2, CAMSAP2, CBS, CCDC92, CCL19, CCN1, CCN2, CCNG2, CD40, CD52, CD79B, CDC42EP3, CDKN1A, CFB, CHAC1, CHI3L1, CHIC2, CHST15, CKM, CLCN4,
CLDN4, CLIC5, CLU, COL11A1, COL16A1, COL4A3, COL8A1, COMP, CSF2RB, CTH, CTSD, CTSZ, CX3CL1, CXCL11, CXCL14, CYB5R1, CYP1B1, CYP51A1, DCN, DDAH1, DHRS1, DLC1, DNAJA3, DRAM1, DUSP11,
DUSP3, ECM1, EDN1, EEF1A2, EFEMP1, EHD2, ELF4, ELN, EMP1, EXT1, FABP4, FADS3, FNBP1, FOLR1, FTH1, FUT1, GABARAPL2, GADD45A, GCH1, GLS, GPX4, GSTM3, HDAC9, HMOX1, HOXD1,
HSPA13, IFI27, IFRD1, IGF2BP3, IL32, ILK, INHBA, INSIG1, INSIG2, ITGA3, ITGBL1, ITSN2, KRT14, KRT15, KRT16, KRT17, KRT34, KRT7, LAMB3, LAP3, LARP6, LDOC1, LPIN1, LRP10, LRRC15,
MAP1LC3B, MAP3K7CL, MBOAT2, MCTP1, MEST, MET, MFAP2, MFAP5, MGAT4B, MICAL2, MMP7, MN1, MSMO1, MT1E, MYO6, MYOF, NEFH, NNMT, NOTCH1, NPC1, NPY, NUPR1, NXN, OPTN, OSBPL10,
OSBPL8, PACSIN2, PAPSS2, PCK2, PDGFC, PDLIM7, PEG10, PENK, PLD3, PLEKHM1, PLS3, PSAT1, PSPH, PXDN, RAB11FIP5, RARRES2, REEP1, RFTN1, RGL1, RGS16, RGS3, RND3, RRAGC, RRAS2, RTN1,
RTN2, S100A2, SAMD4A, SC5D, SCG5, SCGB1D2, SCGB2A1, SDC1, SDC4, SDCBP, SEL1L3, SERPING1, SERTAD2, SEZ6L2, SFTPB, SGCE, SH3BGRL3, SHOX2, SLC2A6, SLC34A2, SLC38A1, SLC39A8, SLC3A2, SLC7A1, SLC7A11,
SLC7A5, SLIT2, SNCG, SOS2, SPRED2, SQSTM1, SRD5A1, ST6GALNAC2, ST6GALNAC5, STC2, STK17A, STMN2, SUPV3L1, SV2C, SWAP70, TAX1BP3, TBC1D9, TENM3, TENT4A, TIMP3, TM4SF1, TMBIM1, TMPRSS3, TNFRSF10B, TNNC1,
TNNT1, TP53I3, TPM1, TPP1, TRAK2, TRAPPC3, TRAPPC6A, TRIB3, TRIO, TSC22D1, TSC22D3, TXNRD1, VCAM1, VDR, VPREB3, WASF1, WDR7, ZNF804A
